GSE148200 3 V 2 GEMCITABINE HUMAN
Homo sapiens, Enrichr library RummaGEO DrugPerturbations 2025

Study: GSE148200
Set type: genes differentially expressed after treatment with a drug or compound
Resource: https://rummageo.com/

Up-regulated or higher (1061):
FAM32A, RAB7A, ZNF35, EIF4G2, NRIP3, OSGIN1, KLHL24, SNRNP27, TRAPPC6B, PRND, GATAD1, GPRASP1, SPDYE16, GRPEL1, PRDM2, CSTF3, MMP14, CCT8, NAP1L1, DIS3, NUP107, LRCOL1, HELQ, FES, PPP1R27,
RPS24, RAB3GAP2, VIL1, BMS1, GCC2, GARIN1A, EZH2, LUZP1, HSP90AB1, CHTF8, AOC2, UGP2, SEMA3D, CACNA1F, PHB1, SERPINE3, EPHA4, LTBP3, UBB, PDP2, CTNNA1, MYPN, MYH10, NPBWR1, TRIM23,
TPP2, ESPL1, VPS4B, DHX8, NMNAT3, MTMR14, HINFP, KLHL15, CASP3, SOWAHC, MOCS3, ELL, SNX11, EVA1A, CDC14A, PIN4, UQCC1, UTP25, RND1, ACADM, GRB2, UACA, STYX, HIF1A, IDI1,
RO60, RAD51AP1, SLC33A1, ATF5, RSPRY1, OSER1, EPOP, ADSS1, NOLC1, KLF9, NCKAP5L, SEPTIN7, PTCH2, TRIM55, RUNX2, SLC35F2, ISY1-RAB43, DIAPH3, YBX1, YTHDC1, AIMP1, TOP1, ARHGAP29, SLC6A13, RRP8,
MUC17, CENPC, WDR53, SLC3A1, IKZF5, ARL5B, CDCA2, ZKSCAN1, U2SURP, GINS4, UTP23, AKIRIN1, MIOX, FBXL3, HOMEZ, THAP9, ZNF367, C11orf58, MASTL, PRR11, NUSAP1, CCNC, FOXO3, API5, STARD13,
CDC40, YME1L1, SERPINF2, NPIPB15, VMP1, HJURP, ZKSCAN4, HAT1, ING1, CLCN3, RB1CC1, MBLAC1, ZNF436, SERINC4, RNF40, RPL7, HYCC2, SEPSECS, MORC3, KLHL28, AK6, ZNF773, ZBTB43, GNAS, IFNAR1,
IRGQ, SND1, ELOF1, ESYT3, IDH3B, NRAS, ZKSCAN5, PIK3C3, ZNF629, ZNF707, PSMB2, NRL, MYCBP, ZNF141, TKTL1, CCDC190, PDCD6IP, ASF1A, NR2F2, EGR3, TFPI, SYNRG, CCNT1, LYAR, DNAJC5G,
CDKN2AIP, CHMP5, ITGA2B, SPRED1, TSC22D2, UTP3, TMEM38A, SYDE2, SPTY2D1, ABHD17B, ZFYVE1, C2orf66, AFF4, STXBP3, SLC4A1AP, KDM2A, TRIM52, IL17C, MAGT1, TLR6, DHX38, MAD2L1BP, EIF5B, ENY2, TAS1R1,
AGER, STAG2, MEPCE, WASF1, ATG4D, ZNF776, SPDL1, WDR26, DYNLT4, TMUB2, RIN2, APOLD1, MYO1A, CKAP5, STAP2, HEXIM1, TMED5, POMP, CORO1C, GCNT2, CRTAC1, KNTC1, ABCA9, ZNF189, ANKDD1B,
DCTN1, MCFD2, NYAP2, PROCA1, ARFGAP2, SACM1L, NAPSA, ATP5PD, FBXO28, EIF3C, PANK2, GPATCH2L, ASIC3, TRMT1L, NABP1, SERINC1, YPEL5, QRICH2, ZNF646, IFIT1, AQP7B, BCAS1, SBNO1, AHCYL1, HMGN2,
BLCAP, HDIP1, CPEB4, DENND5A, FBXO38, HADHB, GASK1A, ATF3, PLPBP, HNRNPL, ZNF304, NUDT19, EIF4EBP3, DPYD, MASP2, ATXN1L, ALPP, MED20, TSPYL2, YY1AP1, HSPA4, SLC8A2, SOAT2, PLEKHB2, DNAJB4,
CLSPN, BAZ1A, ZUP1, UBC, ETF1, SPMIP3, KIF20A, SIRAL1, BCL9L, ANXA1, DPM1, GBX2, GFOD1, IRX3, RASAL2, RPS3A, SNIP1, ATAD2, BRIP1, DNHD1, TSLIG2, RGS4, BOLA1, CEP295NL, RHBG,
SPEM2, RBM48, PTPN14, HELZ, NRBF2, CEACAM19, TTBK2, SNX16, DBF4B, ZNF850, KDM3A, ZC3H13, PKD1L1, POU2F1, PTTG1, NUFIP2, SLC25A25, LAS1L, GTF2B, PIMREG, NFE2L1, CRYBG1, GPBP1, HECA, SELENOK,
ZC2HC1C, FBXW10, ZNF714, ISCU, AOC3, PTGER3, PRR35, TAF13, NASP, COX7B, CAP1, NUTM2G, FAM53C, RFWD3, SUSD2, SAP130, KANSL2, EIF4A1, IFFO1, CDC6, BLZF1, MKKS, GTF2H1, FUS, RLIM,
VASP, MMP25, SUB1, METTL13, UBE2A, CCNG2, SAXO2, CEP89, RADIL, TMBIM6, ZNF654, ZDHHC11, ZNF721, ATP6V1A, RBFOX2, PSMC3IP, LMAN1, ARID4A, IQGAP2, ZNF672, BCAS2, CENPQ, ZNHIT1, TMED7-TICAM2, CD164,
HMGB2, DOK6, LHX1, PSMA2, RNF25, SNTB2, MBNL2, SH3RF2, TMEM123, RSRP1, NPC1L1, TRIM39, UNG, SWAP70, ADGRG3, DEDD, TMEM81, SRGN, ZNF394, ZNF675, RAB21, SLC35G5, ZNF75A, MAP1LC3B, ILF2,
ZFPM1, LGALS8, HAUS8, RIMOC1, SLC9C1, POLR3F, SLC25A21, TOPORS, COXFA4, ZMYM5, ARL6IP1, CWC27, CDC25A, ZNF425, ITGA10, BAIAP3, SLC25A3, RRM1, XIRP2, MORC4, ANTXR2, DNASE1, TPRG1, RBBP7, TGFB3,
NPIPB9, FAM8A1, RSF1, SLC7A4, TAX1BP1, COL7A1, NDUFS1, NEK10, PRKCH, LPXN, SLC45A2, CDCP1, TJAP1, RAB5B, IL3RA, MRPL32, GSC2, VCPIP1, CTNNAL1, TRUB1, DAGLB, HHIPL1, SEPTIN12, AQP7, ZHX1,
BSDC1, KDSR, TRMT44, XRCC6, ZMAT2, PEAK1, SLC38A1, ZSCAN16, ATF6, C2CD2L, FRS2, EPG5, B2M, TM4SF1, JMJD1C, PDGFC, TPM3, MED13, PDHX, SPATA31F1, RACK1, TIGD6, CRCP, TRAFD1, TEKT4,
ZAR1L, DZIP3, ZNF530, UHMK1, EFCAB12, CLK3, RIPOR3, OGFOD1, NEK7, NEDD8, KCTD9, SAR1A, PPY, TXNRD1, C4orf46, CLTC, EPB41L5, KCNN4, ANKRD17, ADGRG5, LIN54, SYCP2, CRY1, NOTCH4, POLR2B,
SBSN, VPS72, MUC6, ARID4B, GTF2E1, ODR4, CYTH2, POLR2A, SEMA3A, NUMB, ADAMTS17, LGALS3BP, DCAF6, WT1, DHX16, RBM4, ATG12, IRX5, CCDC186, SCAF4, ACTL6A, ZNF451, ZNF134, SH3BP5L, SPTSSA,
BZW2, CHEK1, PFDN1, PBXIP1, SBDS, AGPAT1, METAP2, RPUSD2, CEP152, PLIN2, C1orf116, LRRC40, RFFL, CTF1, KCTD10, TRIM11, STEEP1, SF3A3, ARMC5, YIPF5, LIMA1, FEM1C, ARPC2, ZNF622, RBM15,
IRS2, ARPC3, MYO15A, MTRF1L, UBR7, TUSC2, TWNK, RAB3GAP1, ATOSA, PPIG, ATP6V1G1, CDKL2, EDRF1, JUN, ZNF511-PRAP1, GPSM3, PDLIM5, TBP, EEF1AKMT3, SNRPG, VANGL2, CCNE1, CDCA5, PCF11, SLU7,
ARHGAP9, HDAC2, TERF2IP, BLTP3B, RNF4, KCND1, TAF2, CCNE2, DOK3, ZBTB49, PCM1, BPGM, TOX4, LMOD1, ACSM2A, OVGP1, DDB1, CLSTN2, C5AR1, RBMX, AKAP3, PPP1R1C, NCOA4, RNPC3, TMEM59,
EPS8L3, MAP1S, CENPN, SPEM3, UBR3, STK17B, TSC1, ATP5PB, ZKSCAN2, VSIG2, AGTR1, ADAM9, AMBRA1, MCF2, CCDC80, RPL7A, MYL6, VPS26A, PRIM2, CIRSR, RECQL, POU5F1B, COPA, PSMB3, ATP5MF,
MCL1, STK35, EPHA2, ZNF324, MLLT11, IL18BP, SMU1, DSCAM, ZSWIM3, MDH1, IGF2BP3, TUFT1, MATR3, OR2T7, GPN1, ARF4, PDCD4, ZNF263, ATP5IF1, AFTPH, AAMP, CREBRF, CACUL1, ATP5MG, PSMC1,
ELP4, KARS1, ZNF267, RDH11, SLC19A1, UBA3, C12orf60, EMC3, SMARCA5, TNRC6B, COLEC12, ZNF594, PPME1, PATE4, USP11, TMEM204, ERLN, GPR19, TNFSF8, SLC35G2, GRAMD2B, ARG2, EIF2B2, CABYR, TEX35,
ACTR2, GPANK1, PIP5K1A, COL20A1, TAF5, STAB1, STK26, TXK, EIF4A3, DRC5, CASP10, COL24A1, CDC50A, CTTNBP2NL, YWHAQ, CCDC112, GSDMD, ZNF107, AKAP8L, CD3D, CTRB2, PTPN6, DDB2, ALKBH1, CTRB1,
RNF34, TBCEL-TECTA, C21orf58, SPON2, ITPRIPL1, MIS12, SECISBP2L, TNFRSF10B, ALDH1A1, ERCC8, CRTC2, GPN3, TET2, MRPS9, C5orf34, NCAPG2, SMAP2, PABPC1, MRPL33, GPS2, ALG11, SERPINB1, RNASE1, KPNA4, KIF18A,
XPO1, ORC6, PIWIL3, HTRA4, KDM5B, HEXIM2, GTF2F1, NBR1, FOXA3, ASF1B, DNTTIP2, UGDH, ZNF613, DEPP1, VXN, ACOT2, PRDX1, FABP2, GPR75-ASB3, MSN, MYEOV, SELPLG, RIOK3, RANBP6, FAM111B,
KCNJ14, TXNIP, GALNT3, MXD1, SOAT1, PAQR5, TRIP12, PAQR6, GUCY1A2, VDAC2, KIDINS220, FBXO5, SELENOF, C1orf52, POLGARF, MXD3, DDIAS, ZMYND8, PRPF40A, ACLY, DMPK, FEN1, ATP5PO, PPAN-P2RY11, PLEKHG6,
NDUFC1, DBI, SP8, PSMD2, OR4K17, SHOC2, IPMK, SRGAP2B, JADE3, S100A11, PIKFYVE, CSRNP2, PLEKHO2, STMN4, SLFN5, CSDE1, P2RX2, IL40, CALY, STMN1, EFCAB5, UBE2U, ZNF718, FXYD6-FXYD2, CKS1B,
UEVLD, RBBP6, KLRK1, GPR62, PIK3R4, RPAIN, CRBN, SYAP1, MMGT1, PLCXD2, ARK2N, H3-3B, ADGRF3, GUCD1, KIF4A, PLCXD3, DUSP19, ZNF550, IP6K2, FMNL2, PNPLA8, MYL12A, CRYZL2P-SEC16B, BTBD19, SAMD8,
COG3, TFAM, SDCCAG8, SLC71A2, LAMA4, SLC41A1, JPT1, HERC4, CGAS, MTF2, LSM1, EXOC8, TTF2, ITPRIP, CHST7, TMEM245, AP5M1, OR10H1, UBE2N, BGLAP, WBP1, TRIM38, ASB7, COQ10B, GEN1,
CARD6, MKRN1, SLC39A10, TOB2, ZNF548, ACP4, PLAC8, DLGAP5, MUC4, CDKN2C, RELCH, ATP6V1D, LBHD1, POLR2K, ANKRA2, SRP54, FAM90A1, TANK, GPR75, CHMP4B, SPRED2, BEST4, BOD1L1, TMED2, ERCC1,
TOP3A, MGME1, SACK1C, RFX3, DMRTC2, ZNF791, DNAJC8, SAP18, CPSF3, AVIL, BUD23, AXL, HMMR, RNF10, RTN4, MTNAP1, BEND6, ZNF91, CSNK1G1, FCF1, SKA2, GHITM, RPS27L, HSD17B12, KCTD11,
MYH15, FXR1, WDR44, NXF1, CDC123, TMCO1, S100A13, HADHA, OR9H1, LAMA2, AP1S2, GOLGA6C, PSMC6, TBCC, ZNF200, TSPEAR, CYBRD1, OAS1, AURKA, FANCM, DHDDS, KIF17, RTL8B, CLTA, AHSA1,
BECN1, CENPO, FKBP3, SF3B1, PLS3, ADRA2B, TM2D2, MAB21L3, EAF1, CADPS2, CCDC134, MROH8, CIP2A, PARG, FMR1, NUP54, GCGR, WNK4, TTC9C, TSLIG1, ZBTB2, GFM2, BBS12, CAPN3, TICRR,
GAL3ST1, ZG16B, TTR, LAMP2, CCT6A, ZNF3, SDE2, PLAU, NCAPD2, SLC25A34, STAT1, FBXO8, SRP14, KLF1, GOLGA8H, ATP6V1E1, ABL2, CTNNB1, MBD1, SOD2, TIMM17A, UQCRB, CGNL1, NEMP1, CHST6,
TTC1, LCT, ANXA2, ADGRG6, NIPBL, TM4SF18, RNF13, TNKS, FER, IGDCC3, VAMP1, CLDN6, SCYL2, DTL, RC3H2, ZSCAN26, CUL4B, TOGARAM1, ANKHD1-EIF4EBP3, RIDA, ZNF92, SLC16A1, FASTKD5, CLEC20A, NCAPG,
DNAJB6, SAFB, RCAN1, RTL10, UBAP2, PSMD13, KIAA1217, MYL4, FGF5, NUTM2A, TRIM72, GDPD2, MAP1LC3B2, NACAD, CD28, BRD2, TMEM25, IER3, CERT1, S100A1, SMTN, UBALD2, ESCO2, NT5E, ING3,
SYF2, GOLGA7, ASPM, PBLD, ATP1A4, SMG8, FNIP1, ZNF317, NAT8, DAXX, HBS1L, WBP11, SHISA2, WDR20, GPRC5D, BRD1, ZKSCAN8, EHBP1, EXO1, OGA, PPM1D, SLC25A44, EPPK1, THAP2, THAP10,
PHKG2, CLIC4, ZNF687, USP38, TMA7, PEX6, PTGES2, PRKCA, FAM120AOS, SRGAP2, ITGB6

Down-regulated or lower (1285):
AARS2, AASDH, ABCA7, ABCE1, ABL1, ABR, ABRAXAS1, ACADS, ACAP2, ACBD6, ACOD1, ACSF3, ACTG1, ACTR3B, ACTR5, ADAMTSL5, ADAT2, ADGRA1, ADGRL1, ADHFE1, ADNP, ADORA2A, ADRA2C, AFAP1, AFG3L2,
AGAP1, AGAP3, AGO2, AGPAT3, AGRN, AIMP2, AKT1, ALDH1A3, ALDH5A1, ALG6, ALKBH2, AMIGO1, ANAPC2, ANKRD11, ANKRD13D, ANKS6, ANO8, ANP32B, ANTKMT, AP1M1, AP2A2, AP3D1, AP3M2, AP4M1, AP5B1,
AP5S1, APBA3, APBB2, ARB2A, ARF6, ARFGAP1, ARFRP1, ARHGAP33, ARHGAP39, ARHGEF10L, ARHGEF11, ARHGEF16, ARHGEF18, ARHGEF40, ARID3A, ARMC6, ARMC7, ARRDC1, ARSG, ARTN, ARVCF, ASB13, ASPHD2, ASPNAT, ASPSCR1,
ATAD3A, ATAD3B, ATF4, ATG16L2, ATG4B, ATP11A, ATP2B4, ATP5MF-PTCD1, ATP8B3, ATXN2L, ATXN7L1, ATXN7L3, AURKB, AXIN1, B3GALT6, B4GALT2, B9D1, BAG5, BAHCC1, BAIAP2, BANP, BAX, BBS5, BCAR1, BCL2,
BCL7B, BCR, BDH1, BEGAIN, BIN3, BIRC3, BIVM, BLM, BMP8B, BNIP1, BOK, BOP1, BRAT1, BRD1, BRD3, BRD3OS, BRD9, BRF1, BRI3BP, BRSK2, BSN, C11orf68, C11orf71, C17orf58, C17orf75,
C19orf25, C19orf44, C1orf159, C1orf216, C5orf24, CA1, CABLES2, CABP5, CALR, CAMKK1, CAMKK2, CAMSAP3, CANT1, CAPN15, CARD10, CARNMT1, CASKIN2, CASZ1, CBARP, CBFA2T3, CBX2, CBX6, CBX7, CCDC107, CCDC146,
CCDC57, CCDC78, CCDC85C, CCDC88C, CCND1, CD151, CD300E, CD68, CD81, CDAN1, CDC27, CDC34, CDC42BPB, CDC45, CDCA4, CDCA7, CDK5R1, CDK9, CDKL1, CDON, CDPF1, CDT1, CELSR3, CENPB, CEP131,
CEP135, CEP170B, CEP192, CEP250, CERK, CFAP410, CFAP97, CHAC1, CHAF1A, CHAF1B, CHD6, CHDH, CHID1, CHLSN, CHMP6, CHPF2, CHRNA5, CHST10, CHST12, CHTF18, CHTOP, CIAO1, CIAO3, CIC, CISH,
CLCN7, CLEC16A, CLEC3B, CLN6, CLPTM1L, CLSTN1, CMIP, CMTM4, CNN2, COA4, COG7, COG8, COIL, COL13A1, COMMD3-BMI1, COMT, COX20, CPLANE2, CPNE7, CPOX, CPSF4, CPT1B, CPTP, CRISPLD2, CROCC,
CRTC1, CRTC3, CSNK1D, CSNK1G2, CTBP1, CTCF, CTDSP1, CTIF, CTNS, CTPS1, CTU2, CUEDC1, CUTC, CWC22, CXXC5, CYB561, CYBC1, CYP2U1, CYP3A5, D2HGDH, DAB2IP, DAG1, DAGLA, DAPK3, DAZAP1,
DBN1, DCAF16, DCAKD, DDIT4, DDRGK1, DDX17, DDX51, DEAF1, DEF6, DENND5B, DENND6A, DEPDC1B, DFFA, DFFB, DGAT1, DGCR2, DGKD, DGKQ, DHX15, DHX30, DHX32, DIABLO, DIP2A, DIP2C, DIRAS1,
DIS3L, DIS3L2, DISP2, DMBX1, DNAAF5, DNAH1, DNAJB1, DNAJB12, DNAJC11, DNAJC14, DNAJC17, DNAJC5, DNLZ, DOK1, DOLPP1, DOT1L, DPH7, DPP7, DTD1, DTNBP1, DTWD1, DTX3, DTYMK, DUS1L, DUSP3,
DUSP8, DVL1, DYNC2I1, E2F6, E4F1, ECI1, EDF1, EEF1AKMT2, EEF1D, EEF2K, EEF2KMT, EEFSEC, EEIG2, EGFR, EHMT1, EHMT2, ELAVL1, ELFN1, ELK4, EME2, ENDOD1, ENGASE, ENTPD1, ENTPD5, ENTPD6,
ENTR1, EOGT, EP400, EPHB2, EPHB4, EPN2, EPS15L1, ERMARD, ERRFI1, EWSR1, EXD3, EXOC3, F2R, F8A1, FAAP100, FAAP20, FAM168A, FAM168B, FAM171A1, FAM20B, FAM20C, FAM234B, FAM53A, FAM53B, FANCA,
FANCF, FARS2, FBRSL1, FBXL16, FBXL6, FBXL8, FBXO31, FCN3, FDXACB1, FGFBP3, FGFRL1, FHIP2B, FHOD1, FJX1, FKBP5, FOXK1, FOXK2, FOXRED2, FPGT, FRMD8, FXN, FYCO1, FZR1, G2E3, GAK,
GAS2L1, GATD1, GATD3, GCFC2, GDPD5, GEMIN4, GEMIN8, GET4, GIMAP2, GJB2, GK5, GLI2, GLI4, GMEB1, GMEB2, GMNN, GMPPB, GNA11, GNA12, GNAO1, GNAZ, GNB1L, GNE, GNPTAB, GOLGA1,
GOLGA2, GPR153, GPRIN1, GPSM1, GPSM2, GRAMD4, GREB1L, GRK2, GRK5, GRWD1, GTF2IRD1, GTPBP2, GTPBP4, GXYLT1, H2AC7, H2AX, H6PD, HAGHL, HDAC10, HDAC4, HDGFL2, HEATR3, HEATR5B, HEG1, HELZ2,
HEMK1, HERPUD1, HES4, HEXD, HGH1, HGS, HGSNAT, HINT3, HIP1R, HIVEP3, HLCS, HNRNPF, HNRNPH2, HNRNPR, HOXB8, HOXC4, HPCAL1, HS6ST1, HSDL1, HSPA8, HSPG2, HTR6, ICA1L, ICMT, ICOSLG,
ID1, ID3, IER5L, IFFO2, IFNAR2, IFRD2, IFT140, IFT70A, IFT70B, IGSF9B, ILF3, IMPACT, INF2, ING3, ING5, INPP4A, INPP5A, INPP5E, INTS1, INTS2, INTS5, IQSEC1, ITPK1, ITPKA, IVNS1ABP,
JAG1, JAG2, JMJD4, JRK, JUND, KAT14, KAT5, KAZN, KBTBD6, KCNAB2, KCNC1, KCNK6, KCNN3, KCNQ4, KCTD15, KCTD5, KCTD7, KDM1A, KDM4B, KDM8, KIAA0513, KIAA1549, KIAA1671, KIAA1958, KIF15,
KIF23, KIF26A, KIF7, KLC1, KLC3, KLF13, KLF16, KLF2, KLHDC4, KLHL12, KLHL17, KLHL21, KLHL27, KLHL29, KLHL38, KLK10, KNDC1, KNOP1, KRABD3, KRI1, L3MBTL2, LATS1, LDLRAP1, LENG9, LETM1,
LFNG, LGALSL, LIAT1, LLGL1, LMNB1, LMX1B, LONRF1, LOXL2, LPCAT1, LPIN3, LRCH4, LRFN1, LRFN4, LRIG3, LRP5, LRP8, LRPAP1, LRRC14, LRRC20, LRRC3, LRRC45, LRRC47, LRRC58, LRRC8B, LSAMP,
LSM12, LSM2, LTBR, LTV1, LZTR1, MAD1L1, MAFK, MAGEF1, MALL, MAMDC4, MAN1B1, MAN2C1, MANEAL, MAP2K3, MAP2K7, MAP3K12, MAPK11, MAPK12, MAPK8IP3, MARCHF8, MARCKSL1, MARK2, MAT2A, MAZ, MBOAT1,
MC2R, MCM9, MCRIP2, MEAK7, MECP2, MEGF6, METRNL, MFSD12, MGRN1, MIA3, MICAL3, MICALL2, MIER2, MINDY4, MINK1, MINPP1, MIOS, MKS1, MLH3, MLLT1, MLST8, MLXIP, MLXIPL, MMAA, MMP15,
MOB2, MOB3A, MORN1, MPHOSPH9, MRAS, MREG, MRGBP, MROH6, MRPL12, MRPL34, MRPS2, MRPS26, MRPS34, MRTFB, MSH5, MT2A, MTA1, MTCL2, MTERF3, MTG1, MTG2, MTHFR, MTMR4, MUS81, MVB12B,
MYADM, MYBBP1A, MYG1, MYL5, MYO18A, MYO9A, MYO9B, MYPOP, MZT2A, NAA20, NAA25, NAA40, NAA60, NACC2, NADK, NAT10, NAT14, NAV1, NBPF3, NCAPH, NCK2, NCKIPSD, NCLN, NCOA5, NCS1,
NDC1, NDST2, NECAB3, NEIL2, NEK6, NEK9, NELFB, NEURL1B, NF2, NFE2L3, NFRKB, NFYA, NHERF2, NIBAN2, NINJ1, NKD2, NLE1, NLGN2, NME3, NOB1, NOC3L, NOD1, NOL8, NONO, NOP14,
NOP56, NOTCH1, NOXA1, NPDC1, NPEPL1, NPHP4, NPLOC4, NR2F6, NRDE2, NRF1, NRROS, NSD2, NSMCE4A, NT5C, NTSR1, NUBP2, NUDCD3, NUDT18, NXN, OGFRL1, OSBPL3, OSBPL5, OSGEPL1, P3H4, PABPC4,
PABPN1, PACS2, PACSIN3, PAFAH1B1, PAIP1, PAK1IP1, PANK4, PANO1, PAQR4, PARP2, PAX2, PAXIP1, PAXX, PCBP1, PCDH1, PCSK4, PCYT2, PDCD11, PDCD2, PDCD2L, PDF, PDGFB, PDIA2, PDLIM7, PDXK,
PEMT, PES1, PET117, PEX10, PEX11B, PEX14, PEX2, PFAS, PFKL, PFKP, PGAP2, PGAP3, PGGHG, PHC2, PHF2, PHF21B, PHLDA1, PHLDB1, PHRF1, PI4K2B, PIAS4, PIDD1, PIEZO1, PIGH, PIGM,
PIGO, PIGQ, PIGU, PIGZ, PIK3C2B, PIK3CB, PIM3, PIP4K2A, PIP4K2B, PIP5K1C, PITPNM2, PITRM1, PITX1, PKD1, PKMYT1, PKN1, PKNOX1, PKNOX2, PLEC, PLEKHF1, PLEKHG2, PLEKHG5, PLK2, PLPP5, PLPP6,
PLXNA1, PLXNB2, PMEPA1, PMS1, PNMA8A, POC1A, PODXL, POFUT1, POGK, POLE, POLK, POLM, POLR3B, POLR3D, POLR3E, POLR3H, POLRMT, POM121, POM121C, POMGNT2, POTEF, PPAN-P2RY11, PPARD, PPIL1, PPIL2,
PPM1F, PPP1R12C, PPP1R14C, PPP1R16A, PPP1R26, PPP1R35, PPP1R9B, PPP2R2C, PPP2R3B, PPP3CC, PPP4R1, PPP6R2, PPRC1, PRAP1, PRDM15, PRDM16, PRDM8, PRG2, PRICKLE3, PRKAG2, PRKAR1B, PRKCA, PRKCE, PRKCZ, PRKD2,
PRKX, PRMT6, PRMT7, PRNP, PROSER2, PROSER3, PRPF6, PRR19, PRR7, PRRC2A, PSD4, PSEN2, PSKH1, PSMD7, PSMG3, PTDSS2, PTP4A3, PTPN18, PTPN9, PTPRJ, PTPRN2, PTPRS, PUF60, PUS1, PUS7,
PUSL1, PWP2, PWWP2B, PWWP3A, PXMP2, PYCR3, QSOX2, QTGAL, R3HDM2, RAB11FIP3, RAB36, RAB40B, RAB40C, RAB6B, RABGGTA, RABL6, RAC2, RAD51D, RALGDS, RAP2B, RAPGEF1, RARG, RASA3, RASSF1, RASSF3,
RASSF8, RBBP8, RBFA, RBM12, RBPMS2, RCC1, RCSD1, RDH13, RDX, RECQL4, RELA, REPS1, REXO1, RFESD, RFNG, RFX2, RGS12, RGS19, RGS3, RHBDD1, RHBDF2, RHOBTB2, RHOT1, RHOT2, RHPN1,
RILPL1, RIN3, RIOK1, RIOX2, RITA1, RLIG1, RMDN2, RNASE12, RNF126, RNF14, RNF141, RNF166, RNF170, RNF207, RNF214, RNF215, RNF216, RNF220, RNPEPL1, ROBO3, RPL10A, RPL3, RPTOR, RPUSD1, RRBP1,
RRP15, RRP1B, RRP36, RRP7A, RRS1, RSAD1, RSPH14, RTEL1, RTL6, RTN4R, RTN4RL1, RXRA, SACK1G, SACK1H, SAMD1, SAMD10, SAPCD2, SARS2, SBK1, SBNO2, SCAMP4, SCMH1, SCRIB, SCYL1, SDC3,
SDF2L1, SEC16A, SEC22C, SEL1L, SEPHS1, SEPTIN9, SETDB1, SF1, SF3A2, SFI1, SGK1, SGSH, SGSM2, SH3GL1, SH3PXD2A, SHLD2, SHPK, SIPA1, SIRAL2, SKA1, SKI, SLC10A7, SLC12A7, SLC15A4, SLC16A3,
SLC17A9, SLC19A1, SLC20A1, SLC22A5, SLC23A1, SLC25A11, SLC25A12, SLC25A15, SLC25A19, SLC25A2, SLC25A22, SLC25A23, SLC25A29, SLC25A6, SLC26A1, SLC26A2, SLC27A4, SLC29A1, SLC29A2, SLC30A5, SLC35B2, SLC35E2B, SLC35F6, SLC38A10, SLC38A12,
SLC38A2, SLC39A11, SLC39A14, SLC39A3, SLC45A4, SLC46A1, SLC52A2, SLC5A6, SLC66A2, SLC7A1, SLC7A5, SLC9A3, SLCO4A1, SLX4, SLX9, SMARCA4, SMCHD1, SMG5, SMIM44, SMURF1, SNAPC4, SNPH, SNX10, SNX14, SOCS1,
SOX8, SPAST, SPATA2L, SPG7, SPIRE2, SPNS1, SPOPL, SPPL2B, SPRY2, SRCAP, SRD5A3, SREBF1, SRPRA, SRPRB, SRRD, SRRM3, SRSF1, SRSF2, SRSF3, SRSF4, SRSF5, SRSF6, SSBP3, SSBP4, SSH1,
SSH2, SSR1, SSU72, SSX2IP, ST3GAL2, ST3GAL3, STEAP3, STIMATE-MUSTN1, STK11, STOX1, STRADA, STX2, STX7, SUDS3, SUGP2, SUN1, SUN2, SYDE1, SYMPK, SYNGR2, SYNJ2, TAB1, TACC2, TAF1B, TAF6L,
TAFAZZIN, TANC2, TANGO2, TANGO6, TANK, TARBP1, TATDN3, TBC1D16, TBC1D24, TBC1D2B, TBC1D9B, TBK1, TCEANC, TCERG1, TCF21, TCF25, TCF7, TCF7L1, TCIRG1, TECPR1, TEDC1, TEDC2, TELO2, TERT, TEX264,
TFDP1, TGFB1I1, TGFBR3, THADA, THEM6, THOP1, THRAP3, TIGD5, TK2, TLCD3A, TLCD5, TLNRD1, TLR5, TM9SF4, TMEM106B, TMEM120B, TMEM121, TMEM129, TMEM158, TMEM168, TMEM175, TMEM177, TMEM181, TMEM185B, TMEM201,
TMEM203, TMEM209, TMEM214, TMEM222, TMEM250, TMEM259, TMEM268, TMEM80, TMTC4, TMUB1, TNFRSF1B, TNIP2, TNS1, TNS3, TOLLIP, TOM1L2, TOMM20, TONSL, TOR4A, TP73, TPCN2, TPGS1, TPRG1L, TRABD, TRAF3,
TRAF4, TRAF5, TRAPPC12, TRIB3, TRIM13, TRIM58, TRIM65, TRIM66, TRIM69, TRMT2A, TRMT61A, TRPT1, TSC2, TSEN2, TSEN54, TSNARE1, TSPYL4, TSR1, TSSC4, TTC5, TTYH2, TTYH3, TUBA3D, TUBB, TUBE1,
TUBGCP5, TUBGCP6, TXNDC15, TYK2, TYSND1, UAP1L1, UBAC1, UBE2C, UBE2I, UBE2J2, UBE2R2, UBE2S, UBL4A, UBXN4, UCK2, UCKL1, ULBP1, ULK3, UNC50, UNC93B1, UQCC2, USF2, USP13, USP30, UTP14A,
UVSSA, UXT, VAC14, VASH1, VAV2, VEZF1, VHL, VILL, VIM, VPS13A, VPS26B, VPS36, VPS37B, VPS37C, VPS4A, WASHC5, WDR4, WDR5, WDR90, WFS1, WNT5B, WRAP73, WWP2, XBP1, XRCC3,
XXYLT1, YEATS4, YTHDC2, YWHAH, ZBTB42, ZBTB7B, ZC3H18, ZC3H3, ZCCHC24, ZDHHC14, ZDHHC18, ZDHHC8, ZFAT, ZFP36L1, ZFP64, ZFP69B, ZFPM1, ZFR, ZFTRAF1, ZFYVE21, ZHX3, ZMIZ1, ZMIZ2, ZMYM1, ZNF146,
ZNF18, ZNF202, ZNF251, ZNF260, ZNF276, ZNF280D, ZNF316, ZNF318, ZNF319, ZNF33B, ZNF341, ZNF354A, ZNF397, ZNF428, ZNF449, ZNF496, ZNF497, ZNF512B, ZNF517, ZNF518A, ZNF527, ZNF579, ZNF598, ZNF605, ZNF639,
ZNF692, ZNF696, ZNF706, ZNF783, ZNF84, ZNF865, ZNRF1, ZPBP2, ZSCAN30, ZYX
